Set: BRD-K60932973_-666_SKB_24.0_h_10.0_um
Species: Homo sapiens
Database: Harmonizome dataset LINCS L1000 CMAP Signatures of Differentially Expressed Genes for Small Molecules
Set type: small molecule perturbation
Association: gene-small molecule associations by differential expression of gene following small molecule perturbation
Measurement: gene expression by L1000 assay

Increased expression (41):
1060P11.3, COLEC12, CSGALNACT1, CXCR4, ENO1, FKBP11, GAL, GUSBP11, HLA-B, HLA-DQA1, IGHD, IGHM, IGKC, IGKV1-5, IGKV3-20, IGKV4-1, IGL, IGLJ3, IGLL3P, IGLV1-40, IGLV2-23, IGLV3-19, IGLV4-60, KCTD5, MCOLN1,
MEIS2, MPPED2, PDZK1IP1, PHLDA1, PLCB1, POU2AF1, S100A7, SCD5, SERPINB2, SFRP1, SFTPA2, SFTPB, SLC1A1, SOBP, STIMATE, XIST

Decreased expression (112):
ABCB6, ACOT9, ACTN1, ADGRE5, ADH1C, AGTR1, ANXA1, ARPP19, BAD, BIRC3, BTBD3, C6orf62, CA12, CALD1, CASP3, CCND3, CD36, CEACAM5, CENPU, CFH, CLC, CMPK1, COMP, CRIM1, CRYAB,
CSRP1, CXCL14, CYTL1, DDX3Y, DEPTOR, DLC1, DNAJB14, DYRK3, EID1, EIF1AY, EIF4E, ELOVL5, ELP1, FABP4, FAM13B, FKBP14, G0S2, G3BP2, GDF15, GGH, GLIPR1, GLS, GRAMD2B, HBB, HIGD1A,
HNRNPH1, IFI44, IFI44L, IFI6, IFIT1, IFITM1, IFT25, IL13RA2, IL6ST, ISG15, KDELR2, KLF5, KRT14, KRT17, LAMB3, LDLR, LHFPL6, LOX, LOXL1, LPAR1, LXN, LY75, MAD2L1, MARCKS, MFAP3L,
MFAP5, MGLL, MSMO1, MTHFD2, NEDD4L, NNMT, NPY1R, NTRK2, OLFM1, PAICS, PEG10, PHF20, PKN2, PNMA2, PRKACB, PRPS2, PTP4A2, RAP2A, RAPGEF2, ROBO1, RPS4Y1, S100A2, SEH1L, SELENOP, SENP6,
SF1, SKP1, SLC39A8, SLC7A11, SNAP23, SPRY2, SRSF11, STK26, TGFBR2, TMEM47, TSPYL5, UGCG
